STK-222600
Homo sapiens, Enrichr library LINCS L1000 Chem Pert Consensus Sigs

Set type: genes differentially expressed after treatment with a drug or compound
Resource: https://maayanlab.cloud/sigcom-lincs/#/Download

Up-regulated or higher (247):
ABCD3, ABCF2, ADAM28, ADD3, ADGRG2, AEBP1, AGR2, AGT, AIMP1, AK1, AKR1B1, ALDH1A1, ALDH2, ALDH3A1, ANGPT1, ANXA10, ANXA3, ATP10D, AUH, AZGP1, BANK1, BTBD3, BTN3A1, C1R, C1S,
C2CD2, C3, CAAP1, CALCB, CALD1, CALR, CAPZA2, CAVIN1, CBFB, CCN1, CCNB1, CCNC, CDC23, CDH19, CDKN2AIP, CDS1, CHI3L2, CLINT1, CNN3, CNOT8, COL15A1, COL3A1, COMMD10, CREB1, CRIP1,
CSGALNACT1, CUL1, DDX18, DEPTOR, DHX40, DMD, DNAJA3, DUOX2, DUSP1, EFEMP1, EHBP1, EIF5A, ENC1, EPB41L3, EPHA2, EZH2, EZR, FBXL5, FBXO3, FGL2, FSTL1, FXYD5, GABRP, GAL, GALC,
GALNT3, GATM, GKN1, GLO1, GNAI1, GOLM1, GPATCH8, GPX3, GSTM3, HBB, HBD, HDDC2, HEBP2, HHEX, HIPK3, HPGDS, HPRT1, ID1, IFITM1, IFITM2, IFITM3, IFRD2, IGF2BP3, IKBKE, IL6ST,
ING3, IPO5, ISL1, ITGA4, ITGA6, ITPR3, KAZN, KCNJ16, KCTD12, KDM3B, KIF18B, KIF20A, KRT19, LAMA4, LAMC1, LANCL1, LGALS1, LGALS3BP, LMNB1, LOX, LPAR6, LRRC40, LTF, LXN, LYPLA1,
LYZ, MAD2L1, MAP3K5, MAP7, MARCKS, MMP1, MMP12, MMP7, MRPS12, MRPS27, MSMB, MTCL1, MUC5AC, MXRA7, NDUFA5, NID2, NLRP2, NME4, NR2F6, NR3C1, NUP160, NUP205, OAT, OGFRL1, PCNA,
PDIA4, PHACTR2, PIGB, PIN1, PITX1, PKP2, PLAAT4, PLAC8, PLAT, PLK2, PLOD2, PLSCR1, POLE3, POSTN, PPM1D, PPP1R3C, PPP4R3A, PRDX2, PROM1, PRPF4, PRR4, PSCA, PSG5, PSMB9, PSMD5,
PTCH1, PTP4A1, RAB14, RAB8A, RARRES1, RCBTB2, REEP1, RHOBTB3, RPIA, S100A8, S100B, S100P, SEC63, SELENOT, SFRP1, SLC35D1, SLPI, SMAD5, SNRNP25, SNX5, SORBS2, SOX11, SOX9, SPIN1, SPRY1,
SPTBN1, SRSF3, SSBP2, STATH, STK26, STK39, STMN1, STUB1, SUB1, SUMO3, TAGLN, TCN1, TENM3, TESC, TFAM, TFF1, TFF2, TGFB1, TGFBI, TGFBR2, TIAM1, TIMM9, TLK2, TMEM123, TMPO,
TNFAIP2, TNFAIP8, TNFSF10, TOR1AIP1, TPD52L1, TRA2A, TRA2B, TRAPPC3, TRIM22, TRMT11, TSPAN12, TXNIP, UAP1, UBA6, UBE2M, UBE2N, UGCG, UQCRFS1, VCAN, WEE1, WWTR1, ZSCAN18

Down-regulated or lower (239):
RGCC, DCLK1, CHD1L, IL6R, CCL22, TP53I3, LEFTY1, RNASE1, GAB2, ESR1, ALOX15B, HTATIP2, LPCAT1, CNIH4, DST, PHLDA2, GGA1, CHST1, THBS2, PCK1, EGR2, ANO10, MPDZ, SHROOM2, FAM50A,
NTRK2, LAMP3, MAGEA6, HECTD3, LPL, SPON2, CX3CL1, SPINK1, QPRT, CDC42BPA, MNT, ZNF589, CAMK2N1, TXLNA, SFTPB, MAGEA12, LRRFIP1, SELENOP, PLEKHM1, PLGRKT, PRAME, C5AR1, ATP2B1, SLC7A11, MYO5A,
FKBP11, CCNB2, RAB13, ENPP2, NMNAT2, SGPL1, FOSB, UGT2B15, HPGD, FHOD1, VDR, PCDH17, RPS6KA2, CD209, MFSD12, PRKCH, CCRL2, ISG15, NVL, PLIN3, HNMT, MAF, PER1, AREG, TMEM63A,
APOE, LMCD1, THBS3, RGL1, AMIGO2, KLK11, LDB2, SEMA5A, UCP2, TRPS1, PDE2A, CCL18, CLEC3B, ME3, ANGPTL2, MAST4, NPIPA1, JADE2, GPR137B, SCYL3, CCL13, FTH1, TGFBR3, LAMB3, PBLD,
PDZRN3, PELI1, TMEM140, SMAD3, IFI27, MAFB, GATA3, SFTPA2, DEGS1, STAP2, NUP85, GULP1, SATB2, CDC25B, PDCD4, C2, AQP9, PPP1R13B, SLC36A1, EGR3, CCNA1, FEZ1, RRAS2, CXADR, PLCB1,
SPATA2L, IMPDH2, MRPS16, MKNK1, BRD4, GAA, MICAL3, MYO1D, IL1R1, CRABP2, TSPAN4, ENO2, FASN, DOCK4, ACVR1, MLPH, MAOA, AQP3, MS4A4A, KRT14, SLC20A1, MCOLN1, GREB1, FABP4, NOTCH2NLA,
MAGEA1, ZNF721, IGFBP2, CPS1, TCF7, HMOX1, FRMD4B, PLXNA1, PI4KA, ENGASE, WT1, SLC7A8, WLS, GGCT, PTN, EMP2, MAGEA3, CCL4, EGFL6, GRN, GGA3, SLC67A1, ZSWIM8, SLC16A5, CPT1A,
ADIRF, HMG20B, DDIT4, TFRC, SLC1A1, IDH2, ABHD5, JPT1, WBP2, MAFG, ZFYVE26, FST, TPP1, MME, GPX7, CYP4B1, ZDHHC14, YPEL1, E2F2, ATP8B1, NCF2, CTSK, HMGA1, STEAP1, SCD,
NEDD4L, CYBC1, OXTR, RAB40B, PAPSS2, UGDH, ADO, ZNF160, KIF3B, FAR2, MYH11, HOXD1, ACP5, CDH1, ALCAM, RNF167, DOK5, SHTN1, GPNMB, MAOB, KIAA0753, SGMS1, AMDHD2, CLIC5, SERPINA1,
FBP1, BHLHE41, MDK, PLTP, IL17RB, MMP19, FOSL2, APOC1, C4BPA, EPHX1, MICAL1, CLEC11A, IER5, KLF6
